Gene list: CSNK1D knockdown 96h A549
Species: Homo sapiens
Database: Enrichr library L1000 Kinase and GPCR Perturbations
Set type: genes differentially expressed after knockdown, knockout, mutation or overexpression of the named gene
Resource: https://clue.io/

Up-regulated or higher (300):
AAK1, ADCY6, ADCY9, AFAP1, AGFG2, ALX3, ANKLE2, ANKRD26, AP5Z1, APAF1, APBB1, APC, AQP2, ARHGEF18, ASB1, ASTN1, ATP2B3, B3GALT5, BAIAP2, BCO1, BFSP2, BMP6, BRINP2, C13ORF41, C2orf72,
C5AR2, C6orf47, C8orf44, CACNA2D1, CACNB2, CACNB3, CAMK2A, CCDC71, CCDC82, CCR9, CD2BP2, CDH9, CDHR5, CDK17, CDK5R2, CHMP1A, CHRNB4, CLCN6, CLCNKB, CLDN11, CNKSR2, CNTN2, CORO7, CTDSPL, CTIF,
CYP2A7P1, CYP2U1, DAGLA, DAXX, DDX27, DENND2A, DIAPH3, DLG4, DMWD, DNAJB12, DOC2A, DOCK9, DPF3, ECE1, ECE2, ECEL1, EGFR, ELAC2, ERC2-IT1, ETV3, FAM110D, FAM168A, FASTKD4, FAXDC2, FBXL18,
FETUB, FKRP, FLJ11710, FOXB1, FOXL1, FRMPD4, GBX1, GIP, GLRA1, GNL3LP1, GNRH1, GOLGB1, GON4L, GP6, GPR161, GPR176, GRIA1, GRIA3, GRM5, GTF3C1, GUCY1A2, GUCY2F, H2AC15, HAPLN2, HAUS7,
HCRTR1, HEPH, HSD17B14, HTR2A, HTT, IDS, IFNA6, IGF1R, IGHV5-78, IQSEC3, IRGQ, IRS4, IST1, ITPR2, JMJD6, JPT2, KANK3, KCNC2, KCNG1, KCNJ1, KCNJ10, KCNJ4, KCNV1, KIAA0408, KIR2DL1,
KLHL35, KLHL4, KPLCE, L3MBTL1, LAMB4, LDLRAD4, LETM1, LOC100294145, LOXL2, LPCAT4, LRCH1, LYPLA2, LZTR1, MAML3, MAPK4, MAPK7, MARK4, MAST2, MAU2, MEGF8, MGAT3, MIEF1, MTCH1, MYCT1, MYO5A,
MYO7B, MYRF, NAT8B, NDST1, NDUFAF5, NEU2, NHLH2, NIPAL3, NPFF, NPHS1, NPHS2, NR2E1, NRXN3, OGG1, OPRD1, OXCT1, PAK4, PAPPA2, PBX2, PCDH9, PCDHA2, PCDHA3, PCSK7, PDCD1LG2, PDGFB,
PFKFB4, PGK2, PHLDB1, PHYHIP, PICALM, PIK3C3, PIWIL2, PLEKHH3, PLOD3, PLXNA2, POLG, PPARD, PPP1R13L, PPP2CB, PPP2R5B, PRKAG2, PRKN, PRO2964, PSD, PTAFR, PTPN21, PVT1, QTMAN, RAB6B, RABEP2,
RALB, RAVER2, RFC1, RGS12, RNASEH2B, RNF40, RPL18, RPL32, RPLP1, RPS15, RPS20, RPS24, RRAGB, RRN3P1, RUSC2, S100A13, SAMD4A, SCIN, SCN2B, SEC31B, SELENOW, SEMA3F, SEPTIN7, SGSM2, SIGLEC8,
SIPA1L3, SLC12A3, SLC12A4, SLC13A2, SLC25A42, SLC2A4, SLC34A1, SLCO1A2, SLIT3, SMAD5-AS1, SMG5, SMG6, SNRNP70, SP100, SPSB3, SRSF11, ST3GAL2, STRN4, STX2, SYT12, TACR1, TAOK2, TBC1D13, TBX1, TBX6,
TECPR2, TEDAR, TEX28, THRA, TLN2, TLX2, TMC7, TMEM50A, TMPRSS15, TPPP, TPT1, TRAF2, TRBC2, TRIM3, TRIM46, TRIM62, TSC1, TTLL3, TYRO3, UBR4, UBXN1, UMOD, UNC45A, USP24, VAC14,
VAMP3, VPS39, VPS53, VSTM4, VWA7, WNT2B, WRNIP1, WSCD1, XCR1, ZBTB7A, ZC3H7B, ZFTRAF1, ZNF137P, ZNF224, ZNF235, ZNF263, ZNF337, ZNF34, ZNF362, ZNF446, ZNF484, ZNF500, ZNF576, ZNF813, ZZEF1

Down-regulated or lower (300):
SLC25A17 FAM224A GAGE1 EXTL1 CHAF1B HOXC13 ZNF639 DHODH DNAAF2 HLCS KDM4D H2AX SPATA1 PPIA MYT1 DLGAP2 RPL21 CHRNE TRMT9B LOC100506571 QTGAL ZNF442 BFSP1 HMBS GRIK3
SLC2A11 MTREX OR7A10 HEXA-AS1 CZIB GART PCDHB13 MTSS2 SEC14L3 MED18 GLE1 PIGO SFMBT1 GLRX3 ETV1 RPS15A GRK1 CHRNB3 MORC1 FBXO22 NUP54 ARHGAP1 CCNA2 TCF20 ATP11A
HS3ST3B1 CEACAM3 COL19A1 GAS8-AS1 GALR2 XYLB IER3IP1 KMT2D ASIP USP32 TIMELESS MUSK LILRA5 FOXE3 POU6F1 NPHP1 TRIP11 LILRB3 ADAM22 PSMD11 LINC01587 DDX28 ENOX2 TNK2 ARR3
COQ7 MYH15 KLHL22 SLC5A4 SMYD5 KRT33B STAMBP SBNO1 SMCP GPR132 COQ6 LYRM9 POU3F1 LOC100287590 KBTBD4 LILRA1 ABCB11 MTNR1A PTPRJ TRIM25 MTMR7 SLC25A30 PPIL2 TXNRD3 TFDP3
PCDH11X GTPBP1 SNTB1 MAGEA8 ADRA1D MAGEB4 DHX29 OCLM DPH5 BUB1 NUP188 CFAP70 ZNF205-AS1 CD4 DDX51 OAZ3 SPACA1 ZNF614 CALCR RPL27 GCNT4 NUP160 CAAP1 POU4F2 NBR2
RBMY2FP RRP8 PRPS1L1 PCDH11Y SF3A1 ATXN7L1 TTTY14 PAX1 B3GALT1 TKFC GSTT4 TOP3A GUCA1B OR10H2 THNSL1 UBA3 IGHG1 CLOCK ARMCX5 SPN COQ2 SHISAL1 MC3R CCL16 NUDT7
PCDHB12 NOCT TTC21B CYLC2 RUNX2 TUBA8 ADAM20 RAN PARP1 UMPS ABCD1 MTERF1 OR11A1 LILRA6 KRT36 CLCA3P FAM66D GFER RNF208 CCT6B FRS3 KIAA0586 FBXL8 TULP2 PRSS50
STAG1 SCLY SPMAP2 KCNA2 CNGB3 PRDM5 SNX2 IL23A PMS2P4 CYP3A43 DCAF17 SLC24A1 MAP3K14 SPAM1 MASP2 GBF1 OPRL1 TPSD1 UBAP2L ELAC1 TNFRSF9 CRYZL1 GPR45 LRRC75B DDX43
CDK7 CRYGA AURKA ADCY10 MKLN1 HTR4 CCDC85B ZNF764 PRAMEF11 LIG3 GH2 HFE EFCAB6 DUS2 CTAGE1 VAX2 SSX3 SIGLEC5 CEP85 CATSPERG DHX58 ZNF335 PAX7 CCT8 SQSTM1
CENPS LY6G5C SOX30 YIPF6 ACRV1 API5 ADAM5 CPT2 SBNO2 MCF2L-AS1 FAM182B CDY1 HROB SH3TC2 PRICKLE3 CLBA1 VIPR2 TAF4 MELTF OSGEP DUS4L RPS10 LMAN2 CNTRL VPS50
PARD6B LPAL2 FOXN3-AS2 TDRD1 PLSCR2 DYM LRIT1 B4GALNT1 BNIP1 NUDT2 PDHA2 KRR1 HTR3B DTNB MAL ADRA1A ZNF280B NLE1 DHFR FAM13C ADGRE3 TBCA SEC23IP XRCC3 ERCC6L
POLDIP3 SARDH OR2W1 RBBP9 LILRP2 FBXO4 AURKC TIMM8A RHBDD3 ECH1 PEX16 OSGIN2 BTBD7 TNP2 PRAMEF12 PEX7 TTC12 DYRK1A KDM4C MCM3AP-AS1 SLC30A5 CCDC70 KCNH4 NAA80 SP2
